# Glycyrrhizic acid_NCI-H1792

Organism: Homo sapiens
Source: Harmonizome dataset Tahoe Therapeutics Tahoe 100M Perturbation Atlas
Set type: drug perturbation
Association: gene-drug perturbation associations by differential expression of gene following drug perturbation
Measurement: gene expression by RNA-seq

Glycyrrhizic acid perturbation in NCI-H1792 cell line (Tahoe Therapeutics)

Increased expression (100):
- FNDC3B (fibronectin type III domain containing 3B)
- TRIO (trio Rho guanine nucleotide exchange factor)
- NAMPT (nicotinamide phosphoribosyltransferase)
- EEF1G (eukaryotic translation elongation factor 1 gamma)
- ITPR1 (inositol 1,4,5-trisphosphate receptor type 1)
- GPRC5A (G protein-coupled receptor class C group 5 member A)
- DSCAM (DS cell adhesion molecule)
- NAV2 (neuron navigator 2)
- SMAD3 (SMAD family member 3)
- GOLGA4 (golgin A4)
- PRELID2 (PRELI domain containing 2)
- NBAS (NBAS subunit of NRZ tethering complex)
- RICTOR (RPTOR independent companion of MTOR complex 2)
- GRB10 (growth factor receptor bound protein 10)
- RBM39 (RNA binding motif protein 39)
- PDE4D (phosphodiesterase 4D)
- HERC4 (HECT and RLD domain containing E3 ubiquitin protein ligase 4)
- PDIA3 (protein disulfide isomerase family A member 3)
- YEATS2 (YEATS domain containing 2)
- SLC5A3 (solute carrier family 5 member 3)
- TAS2R14 (taste 2 receptor member 14)
- EEF2 (eukaryotic translation elongation factor 2)
- FAM13A (family with sequence similarity 13 member A)
- TENT5A (terminal nucleotidyltransferase 5A)
- SRGAP1 (SLIT-ROBO Rho GTPase activating protein 1)
- P4HB (prolyl 4-hydroxylase subunit beta)
- UBR4 (ubiquitin protein ligase E3 component n-recognin 4)
- USP34 (ubiquitin specific peptidase 34)
- WAC (WW domain containing adaptor with coiled-coil)
- SRP54 (signal recognition particle 54)
- FAM20C (FAM20C golgi associated secretory pathway kinase)
- SIK3 (SIK family kinase 3)
- COG5 (component of oligomeric golgi complex 5)
- ANKRD17 (ankyrin repeat domain 17)
- ITCH (itchy E3 ubiquitin protein ligase)
- FNIP1 (folliculin interacting protein 1)
- HSPA5 (heat shock protein family A (Hsp70) member 5)
- RPL17-C18orf32 (RPL17-C18orf32 readthrough)
- DLG1 (discs large MAGUK scaffold protein 1)
- IGFBP3 (insulin like growth factor binding protein 3)
- RUNX2 (RUNX family transcription factor 2)
- BIRC6 (baculoviral IAP repeat containing 6)
- ABCA1 (ATP binding cassette subfamily A member 1)
- MRPS6 (mitochondrial ribosomal protein S6)
- MON2 (MON2 regulator of endosome-to-Golgi trafficking)
- STRN3 (striatin 3)
- SBF2 (SET binding factor 2)
- TRPC4AP (transient receptor potential cation channel subfamily C member 4 associated protein)
- ZFAND3 (zinc finger AN1-type containing 3)
- EFNA5 (ephrin A5)
- UBA6 (ubiquitin like modifier activating enzyme 6)
- TAF1D (TATA-box binding protein associated factor, RNA polymerase I subunit D)
- NEDD4L (NEDD4 like E3 ubiquitin protein ligase)
- OSMR (oncostatin M receptor)
- NGLY1 (N-glycanase 1)
- SAMD4A (sterile alpha motif domain containing 4A)
- GPC6 (glypican 6)
- RAB1A (RAB1A, member RAS oncogene family)
- ATP13A3 (ATPase 13A3)
- KANSL1 (KAT8 regulatory NSL complex subunit 1)
- AP3S1 (adaptor related protein complex 3 subunit sigma 1)
- LMAN1 (lectin, mannose binding 1)
- PPP2R2A (protein phosphatase 2 regulatory subunit Balpha)
- ACTG1 (actin gamma 1)
- SEPTIN2 (septin 2)
- RPL4 (ribosomal protein L4)
- HDAC9 (histone deacetylase 9)
- CTNND1 (catenin delta 1)
- ANKIB1 (ankyrin repeat and IBR domain containing 1)
- SUN1 (Sad1 and UNC84 domain containing 1)
- FAM3C (FAM3 metabolism regulating signaling molecule C)
- RPL13A (ribosomal protein L13a)
- AKAP9 (A-kinase anchoring protein 9)
- PICALM (phosphatidylinositol binding clathrin assembly protein)
- ZCCHC7 (zinc finger CCHC-type containing 7)
- LIMCH1 (LIM and calponin homology domains 1)
- LRRC49 (leucine rich repeat containing 49)
- TFPI (tissue factor pathway inhibitor)
- RPS21 (ribosomal protein S21)
- PPP1R15B (protein phosphatase 1 regulatory subunit 15B)
- SCFD1 (sec1 family domain containing 1)
- MYOF (myoferlin)
- ZBTB20 (zinc finger and BTB domain containing 20)
- LRRFIP2 (LRR binding FLII interacting protein 2)
- KMT2C (lysine methyltransferase 2C)
- CLTC (clathrin heavy chain)
- EXT1 (exostosin glycosyltransferase 1)
- JAK1 (Janus kinase 1)
- PTPN12 (protein tyrosine phosphatase non-receptor type 12)
- RBM33 (RNA binding motif protein 33)
- GCC2 (GRIP and coiled-coil domain containing 2)
- EIF3B (eukaryotic translation initiation factor 3 subunit B)
- PUM2 (pumilio RNA binding family member 2)
- OGA (O-GlcNAcase)
- CTNNBL1 (catenin beta like 1)
- SLC6A6 (solute carrier family 6 member 6)
- RPL23 (ribosomal protein L23)
- ARHGAP32 (Rho GTPase activating protein 32)
- MARCHF6 (membrane associated ring-CH-type finger 6)
- HNRNPA1 (heterogeneous nuclear ribonucleoprotein A1)

Decreased expression (100):
FTL TMSB10 VIM GAPDH CD44 AKAP12 MT2A SERPINE1 NDRG1 PTMA CAMK1D TIMP1 RPL31 PITPNC1 ZFP36L1 EGR1 RPS12 GLCCI1 STC1 GFPT2 LOC102724023 MAP4K4 ECE1 CALM1 FN1
TFPI2 IER3 COXFA4L3 EZR MYO10 PHLDA1 ITGB1 CDCP1 PNRC1 SDK1 ELL2 EDIL3 PLIN2 ANGPTL4 SIPA1L1 RPS17 MYC NFE2L2 ITGA2 SAMD9 NTN4 SYAP1 TGFB1 ZMYND8 IFI6
KLF6 NCOA7 RPS8 RPL19 RPS5 TPT1 KTN1 HAS2 CD55 JUN S100A10 HSP90AA1 PALM2AKAP2 RPL32 CYP1B1 RABGEF1 RAB27B NRG1 SOX4 TGM2 IFI16 YWHAZ RPLP1 MT1X CST3
RPS24 PARP14 IFITM3 ARHGAP5 KDM2A GALNT1 CALM2 ASPH SPRED2 PLAUR LIMA1 CTNNB1 CA12 EIF1 LTBP1 SH3BGRL3 CANX RPL36AL MARCHF3 PRR16 HSP90AB1 LAMC1 NUCKS1 EEF1D TMCC3
